Organism: Homo sapiens
Source: Enrichr library LINCS L1000 Chem Pert
Set type: genes differentially expressed after treatment with a drug or compound
Resource: https://clue.io/

Up-regulated or higher (28):
- ABL1 (ABL proto-oncogene 1, non-receptor tyrosine kinase)
- APLP2 (amyloid beta precursor like protein 2)
- C3 (complement C3)
- CEBPA (CCAAT enhancer binding protein alpha)
- CFD (complement factor D)
- CLU (clusterin)
- CST3 (cystatin C)
- FABP7 (fatty acid binding protein 7)
- FCGBP (Fc gamma binding protein)
- FGFR3 (fibroblast growth factor receptor 3)
- FKBP5 (FKBP prolyl isomerase 5)
- HERC5 (HECT and RLD domain containing E3 ubiquitin protein ligase 5)
- HERC6 (HECT and RLD domain containing E3 ubiquitin protein ligase family member 6)
- HLA-B (major histocompatibility complex, class I, B)
- IFI27 (interferon alpha inducible protein 27)
- IFI44 (interferon induced protein 44)
- IFI44L (interferon induced protein 44 like)
- IFITM1 (interferon induced transmembrane protein 1)
- IRF7 (interferon regulatory factor 7)
- ISG15 (ISG15 ubiquitin like modifier)
- KCNJ2 (potassium inwardly rectifying channel subfamily J member 2)
- MT1E (metallothionein 1E)
- SERPING1 (serpin family G member 1)
- SPARCL1 (SPARC like 1)
- SRPX (sushi repeat containing protein X-linked)
- TSPAN4 (tetraspanin 4)
- TXNIP (thioredoxin interacting protein)
- XAF1 (XIAP associated factor 1)

Down-regulated or lower (22):
- ANGPT1 (angiopoietin 1)
- AREG (amphiregulin)
- ARPP19 (cAMP regulated phosphoprotein 19)
- ATF3 (activating transcription factor 3)
- ATP1B1 (ATPase Na+/K+ transporting subunit beta 1)
- CAMP (cathelicidin antimicrobial peptide)
- CCN1 (cellular communication network factor 1)
- CCN2 (cellular communication network factor 2)
- CEACAM6 (CEA cell adhesion molecule 6)
- DEFA4 (defensin alpha 4)
- GADD45A (growth arrest and DNA damage inducible alpha)
- GATA3 (GATA binding protein 3)
- GLS (glutaminase)
- LCN2 (lipocalin 2)
- MAP7 (microtubule associated protein 7)
- MYC (MYC proto-oncogene, bHLH transcription factor)
- NR4A1 (nuclear receptor subfamily 4 group A member 1)
- NR4A2 (nuclear receptor subfamily 4 group A member 2)
- PMM2 (phosphomannomutase 2)
- S100A12 (S100 calcium binding protein A12)
- TBC1D9 (TBC1 domain family member 9)
- VCAM1 (vascular cell adhesion molecule 1)

Gene list: LJP005 BT20 3H-WH-4-025-0.37
